Perturbed factor: ZNF554 (DataSet_03_292)
Species: Homo sapiens
Database: KnockTF
Method: differential expression after knockdown or knockout of a transcription factor or cofactor; direction is not given

Most changed genes, in the source's order (500):
PTBP2, PPME1, H2BC12, SNRNP27, SERPINE1, SLC11A2, MYL12A, SLC20A1, PPP1R14B, TDG, JARID2, MTPN, CCND1, GAR1, PTBP3, LPP, MARCKS, LGTN, PRDM4, TXNDC12, TGOLN2, IGFBP5, TGFBI, ALCAM, IRAK1,
STAMBPL1, DHRS2, SPARC, PPP2R1A, PHACTR2, TIMP3, HMMR, PDXP, YES1, COPS7A, RRM2, KIF3B, YWHAH, RBPMS2, NMD3, CTHRC1, DYNLL2, IAH1, GLTP, NCOA4, ZCCHC3, PDXK, EIF4G2, PTMA, TNC,
CHFR, H1-2, H2BC11, RGS4, TMEM9B, H2AC6, SPOCK1, FRZB, HMGN4, CDC25C, TPP1, TXNRD1, PLAU, BCYRN1, SEMA4F, MSX1, MIF4GD, GLUD1, PLOD3, CCNF, KLHL42, PJA2, ZBED5, UCP2, PRC1,
CDCA8, IGFBP7, LSM7, H2AC25, PRELID1, TSC22D2, ANKRA2, IL7R, TMEM141, GPN2, USP38, DESI2, STING1, DAB2, BASP1, SAR1B, CRIM1, PYGB, GLO1, STK40, INPP4B, H19, IL10RB, H1-0, TNFRSF12A,
ALKBH5, DARS2, C1QTNF5, S100A3, TMEM123, DLD, TFPI2, MAPK3, COQ5, CKS2, SLC41A1, IVNS1ABP, HEBP1, CDKN3, H2BC21, B3GNT6, ITPR3, B3GNT1, ANKRD46, CLPP, SLC25A46, ZCCHC7, ZFYVE26, CEBPG, THG1L,
SHISA5, RDX, ZNF362, CCNA2, STOML2, MESP1, POLA2, TBC1D7, COL5A1, RAB15, CYP26B1, DPYSL2, LOC400027, TCEAL9, SLC35G2, S100A6, SMAD6, NOP14, ZNF281, NT5DC2, PLAUR, HACL1, CNTNAP1, VEZF1, SRF,
PTS, EMG1, TMEM200A, DCUN1D3, ANAPC13, PDRG1, SESN1, RAB29, BIRC2, IDH3A, PDCD5, TMEM43, TOX2, MIDN, PNPO, TRIB3, CHRNB1, DAP3, ZDHHC12, AGO1, SDSL, FUCA1, KLHL9, GOLGA4, SHMT2,
CTSZ, GNB1, FAM120B, PTGFRN, SAT1, ALDH9A1, GPRC5A, H2AC18, GTF3A, BCL2L12, HAVCR2, MRPS35, ARHGAP21, FAM53C, USP36, ANGEL1, SKP2, KPNA2, LOC644936, NUDT5, FBXO8, SNRPA1, ZNF680, POLR3E, VPS26A,
MYPOP, EIF4E2, PEX19, TNS3, BET1, TET1, PRKAB1, SLC25A13, RNY4, CABLES2, ZMAT3, ZFAND1, MRPL2, FSTL3, CLDND1, TBC1D13, NCOA7, RIT1, MAK16, ATP6V0D1, NT5C2, DUSP5, RPS6KB1, EDEM1, IL11,
TOMM34, UTP4, GLCE, SPRED1, COL3A1, DUSP23, SCARB2, PSMA5, EIF4EBP2, HNRNPC, CRKL, VGLL4, DYNLT2B, MTERF3, SERTAD4, DAZAP2, RPRML, KPNA1, ZDHHC7, CDK6, PIM2, EPAS1, IFT74, KRT80, TMEM106C,
ZNF845, MATN2, KLHL2, OSGEP, CITED2, RPS6KA4, SSH2, SAE1, DCTN5, CALD1, KIAA0586, ADA, FAF2, ERRFI1, POMT2, KHSRP, BZW2, PIM1, NRIP1, GAS2L3, MAPKAPK3, TIMELESS, PPM1F, CLIP3, RPL13A,
DNAJC7, AP2B1, H2BC5, STYXL1, ANXA3, PA2G4, CKAP2L, SURF4, NDUFV2, SF3B4, SAC3D1, TACC1, NEU1, CAMK2N1, PLCG1, NFIB, FCRLB, ST3GAL5, WNT5A, DDX10, KBTBD11, RFWD3, WSB2, PTBP1, PIAS4,
RBM17, NSMCE2, GMDS, AGO2, TRIAP1, SCD, SCHIP1, KLLN, CENPF, ATP1B1, RHOD, BCL2L13, PHF21A, NLRP3, GET1, ADIPOR1, TBL1X, RHPN2, F3, AP3M2, RAB1B, CBX5, DUS2, SCOC, GFPT1,
ATL3, TMEM170A, DYNLT1, PAQR3, TPX2, ST3GAL4, APIP, ISY1, LCMT1, DDX27, TP53RK, TOP1MT, BPHL, PCMTD2, NUDT15, MICB, PIP4K2A, TMTC3, NEK6, FBXL20, SERPINB7, HSPA5, FKBP15, TEAD2, CD69,
TRIM8, PNN, ZNF25, NUMB, YAP1, ADM2, CHRAC1, MIR155HG, PURB, MTR, IPO11, ATF1, BTG3, CNIH4, ATP2A2, RPRD1A, PHLDA2, CNIH1, CDK7, CEP85, HP1BP3, ARHGDIB, ABHD17C, ITGB5, STC2,
FGF2, TEX261, GPKOW, TBC1D9, CHPT1, DYNC1I2, MRPL18, SUB1, RAB5C, FASTKD5, LSM14A, CDC20, DCP1A, PAK1, SKP1, PDSS1, CHPF, PPP1R14A, CLNS1A, RP2, PDLIM7, ZNF45, SCAMP1, CTPS1, PAPOLA,
DNAJC13, CTXN1, LARS2, LOC728643, NINJ1, POLQ, ASXL2, BCL2L2, PPP2R5A, FNDC3A, CXXC5, CALU, CBFB, LIFR, THAP10, SNAP25, ZNF766, KLHDC8B, INPPL1, RYK, ACTN4, TFAM, PRR11, ISG20, TMEM175,
RACGAP1, INCENP, SHARPIN, LETM1, MED10, SGCE, PPP1R3C, ASAP2, TSEN15, RBM38, PIK3R2, PRMT5, RAC2, SFTA1P, LAP3, ZCCHC8, FOXRED1, NDUFAF2, KIF5B, SNORD57, SEC11C, GJA1, MFAP5, TM4SF1, GAL,
PXDN, TUBB3, WFDC21P, HMGB2, MCFD2, ZNF511, GOLT1B, AP4E1, HOXB5, MRPL46, TMEM115, TSPAN9, SLC39A1, AKTIP, PHLDA1, PM20D2, SOX18, ETF1, GMFB, TNFSF18, BAMBI, KLF2, EXOSC8, PDGFC, CDC42EP5,
ALPL, COMMD10, APOBEC2, ZNF106, LAMP2, PPM1D, GEMIN4, GLRX2, JAK1, RBSN, SLC38A1, FGD1, KRT86, TMX1, ZNF395, KIF2C, LYRM4, RMDN3, KRT10-AS1, RDH11, NDUFAB1, MGST2, KRT81, SEPHS1, KAT8
